Expression In Drosophila S1 Line Encoding Toxic Repeat-Containing dsRNA GSE42910
Homo sapiens, Enrichr library HDSigDB Human 2021

Study: GSE42910
Set type: gene signatures collected for Huntington's disease research
Resource: https://www.hdinhd.org/

Genes (217):
ABAT, ABCC4, ABCG2, ACP7, ACYP2, ADCK5, ADD1, ADD2, ADD3, AGPAT3, AGPAT4, ALDH1L1, ALDH1L2, ALPL, AMPD2, APAF1, APMAP, APTX, ARSB, ARSI, ARSJ, ASRGL1, AURKC, BBOX1, BCL2L2,
C2CD3, C4A, C4B, C4B_2, C5, CAPN9, CASZ1, CCNA1, CCNA2, CD109, CELF5, CELF6, CHTF18, CIAO1, CLN3, COQ4, CPB1, CROT, CTDSP1, CTDSP2, CTDSPL, CTR9, CTRB1, CTRB2, CYB5R4,
CYP27A1, CYP3A43, CYP3A5, DAO, DDO, DGKI, DGKZ, DHRS11, DIPK2A, DSCAM, DSCAML1, DUT, EGFL7, ENGASE, EPC1, EPC2, F10, FAM135A, FAM135B, FASN, FHOD1, FRMPD4, FZD1, FZD2, FZD7,
GCDH, GEN1, GGACT, GLB1, GLB1L, GLDC, GNPNAT1, GRIK1, GRIK2, GTF2A2, H2AC21, HEATR1, HELQ, HGD, HIGD1A, HIGD1B, HIGD1C, HPD, HPGD, HSDL1, HSP90B1, HSP90B2P, IFT56, IGLON5, IMPA2,
INTS12, ITGA4, ITGA9, JAGN1, KCNJ2, KCNK18, KDSR, KLHL17, LALBA, LDHA, LDHAL6A, LDHAL6B, LDHB, LDHC, LSAMP, LYZL1, LYZL2, LYZL4, MAD2L1, MAP3K13, MAPK10, MAPK8, MAPK9, MEF2A, MEF2C,
MEF2D, MORN5, MOV10, MPV17L2, MRE11, MTHFD2, MTHFD2L, MTHFR, MYO1C, MYO1H, NDC80, NDOR1, NINJ1, NTAQ1, NTM, NUBPL, NUP210, NUP210L, OPCML, OPLAH, PABPN1, PARK7, PCK1, PCK2, PFDN2,
PGGHG, PGLYRP1, PGLYRP2, PGLYRP3, PGLYRP4, PICALM, PIGA, PIP5K1A, PRDX6, PRIM2, PSAT1, RALA, RALB, RAP1GAP2, RASL10A, RASL10B, REM1, RGN, RIN2, RIOX1, RIOX2, RNF128, RNF130, RNF133, RNF148,
RNF149, RNF150, RRAD, RSPH1, SARM1, SARS2, SEMA5A, SEMA5B, SERHL, SERHL2, SERPINB3, SERPINB4, SLC18A1, SLC18A2, SLC24A4, SLC25A34, SLC25A35, SLC26A11, SLC2A1, SLC2A14, SLC2A3, SLC35D1, SLC35D2, SLC3A1, SMARCE1,
SNAP91, SORD, SPDEF, SREK1, SRSF11, SRSF3, SRSF7, TADA2A, TBXAS1, TDG, TMLHE, UQCRH, UQCRHL, UROS, USE1, ZDHHC6, ZFAND5
